Set: CRCGN016_MCF10A.TP53.M_24H:B04
Species: Homo sapiens
Database: Harmonizome dataset Carcinogenome Chemical Perturbation Carcinogenicity Signatures
Description: DMSO perturbation at 24 h in MCF10A.TP53.M (Carcinogenome)
Set type: small molecule perturbation
Association: gene-small molecule perturbation associations by differential expression of gene following small molecule perturbation
Measurement: gene expression by L1000 assay

Increased expression (9):
- CNPY3 (canopy FGF signaling regulator 3)
- CXCR4 (C-X-C motif chemokine receptor 4)
- NCK2 (NCK adaptor protein 2)
- PPARG (peroxisome proliferator activated receptor gamma)
- STAP2 (signal transducing adaptor family member 2)
- ABCF1 (ATP binding cassette subfamily F member 1)
- ID2 (inhibitor of DNA binding 2)
- DENND4B (DENN domain containing 4B)
- CDK3 (cyclin dependent kinase 3)

Decreased expression (21):
- TCTA (T cell leukemia translocation altered)
- HMG20B (high mobility group 20B)
- TM9SF3 (transmembrane 9 superfamily member 3)
- MT1X (metallothionein 1X)
- UQCR10 (ubiquinol-cytochrome c reductase, complex III subunit X)
- GADD45B (growth arrest and DNA damage inducible beta)
- HSPA1A (heat shock protein family A (Hsp70) member 1A)
- CLPX (caseinolytic mitochondrial matrix peptidase chaperone subunit X)
- LSM5 (LSM5 homolog, U6 small nuclear RNA and mRNA degradation associated)
- MSN (moesin)
- KDM3A (lysine demethylase 3A)
- CBR1 (carbonyl reductase 1)
- THAP11 (THAP domain containing 11)
- CAB39 (calcium binding protein 39)
- ATP5F1E (ATP synthase F1 subunit epsilon)
- PIGP (phosphatidylinositol glycan anchor biosynthesis class P)
- RPL11 (ribosomal protein L11)
- RPS5 (ribosomal protein S5)
- RPL36 (ribosomal protein L36)
- COX7A2 (cytochrome c oxidase subunit 7A2)
- CCNC (cyclin C)
